# Resveratrol_NCI-H661

Organism: Homo sapiens
Source: Harmonizome dataset Tahoe Therapeutics Tahoe 100M Perturbation Atlas
Set type: drug perturbation
Association: gene-drug perturbation associations by differential expression of gene following drug perturbation
Measurement: gene expression by RNA-seq

Resveratrol perturbation in NCI-H661 cell line (Tahoe Therapeutics)

Increased expression (100):
HDAC9, TSC22D2, KMT2E, RAPGEF2, ADGRV1, DYRK1A, SEMA3A, UBN2, CDH19, ZEB2, TRPS1, REV3L, ANK2, MYO10, SPAG9, ANKRD33B, FOXP2, PDLIM5, LHFPL6, RPS12, PGAP1, AFF1, CD55, GLS2, QKI,
KDM6A, NHSL1, CSRNP3, ROBO1, HNRNPR, POLR2B, CHD1, MED13L, HYCC1, ZSWIM6, AKT3, SENP6, CDH6, BMPR1A, EPB41L5, UACA, PPP6R3, PRRC2C, MLLT10, TCF7L2, PTBP2, FNDC3B, COL5A2, ADAMTS6, RREB1,
CTBP2, ATXN2, FOXO1, GOLPH3, MKLN1, CECR2, RFX7, HSPA9, SRPK2, RCOR1, DDAH1, TBC1D12, PPID, PUM1, LUZP2, RYBP, PUM2, OSBPL10, NCOR2, CSNK1A1, JARID2, SLIT2, PRTG, RB1CC1, SLC44A5,
DNAJC3, NALF1, GBE1, LUC7L3, VEGFA, WNK1, MGAT5, HS3ST5, ZNF292, RBM26, ELOF1, COL8A1, UNC5C, ASPH, DENND1A, ERBB4, PICALM, KLHL15, MPP2, RNF19A, TMEM131, IGFBP3, FGFR1OP2, NAV3, POGZ

Decreased expression (100):
VIM GAPDH COL3A1 PTMA TOP2A NUCKS1 PABPC1 RPS6 CDH10 HCN1 HSPD1 POTEF ACTG1 TMSB10 CENPF MDK COL1A2 PCLO PEG10 ARL6IP1 SNX6 SRP54 RALGAPA1 H1-0 ITGAV
MKI67 TMSB4X ANKRD12 EMP1 GNAS HSP90AB1 KPNB1 PRKDC PFN1 HSPA5 RPS16 ATP5F1B IMMP2L MEIS2 YWHAB HSP90AA1 ITGB1 TPX2 G2E3 PLPP1 CADM2 HMGB1 TPT1 RAD21 WASF2
S100A10 TUBA1B COL11A1 UBC DEK CFL2 FBL PTGES3 MYL12B EAPP PRKD1 MAP4 ZFR KHDRBS1 DST YWHAZ AHNAK SPTSSA SCAF11 RPS27A HSP90B1 ZBTB20 AKAP9 ADGRL2 MARCKS
HNRNPU IRF2BP2 RAI1 SEPTIN7 NCOR1 CCT6A BPTF HSPB1 CALU SGO2 TCF12 METAP2 CAPNS1 CKAP2 JMJD1C POU3F2 GLO1 SF3B2 ERC2 NSD3 RPLP1 TMEM123 HMGA1 RPL23 RPLP0
